Organism: Homo sapiens
Source: Enrichr library LINCS L1000 Chem Pert
Set type: genes differentially expressed after treatment with a drug or compound
Resource: https://clue.io/

Up-regulated or higher (101):
ABCE1, ADSL, AGER, AKIRIN2-AS1, AKR1A1, ALG12, ALPL, ANXA2P1, APIP, APMAP, ARHGAP19, ARHGEF18, ASAP2, ATP2B1, BBIP1, BTD, C11orf71, C1QA, CACNG4, CACNG5, CAPN10, CCDC59, CD164, CDC14B, CHD8,
CHRM5, CNOT7, COPZ1, CRAT, CSDE1, DOCK6, DTNA, EGLN1, EIF2S1, ENPP1, FAM153A, FAM53B, HACL2, HAVCR1, HLA-DRA, HTR5A, ID4, IDH3A, IER3IP1, IFI44L, IFNW1, IL22RA1, IL6ST, ISL1, ITGB4,
KLHL20, KRT31, LAMP2, LETM1, MAP4K1, MLX, MRPL24, MTCL1, MTMR7, MVB12B, NALF1, NEU2, NOX4, NPAS2, NPHS1, NPR2, NPY, NR3C1, P2RY14, P2RY2, PDE4DIP, PGGT1B, PLCE1, PNOC, POU5F1P4,
PPFIBP2, PPIA, PPP1R15A, PRCP, PRDM14, PTPN21, PTPRC, PTPRF, RBCK1, RHO, SNU13, TAF1D, TBX10, TCF12, TDRD3, TMEM230, TP53AIP1, UBR5, UTP14A, WFDC8, WSB1, XBP1, XK, ZNF783, ZNHIT2,
ZWILCH

Down-regulated or lower (104):
- BNC2 (basonuclin zinc finger protein 2)
- EIF5B (eukaryotic translation initiation factor 5B)
- CDC25A (cell division cycle 25A)
- AQP9 (aquaporin 9)
- CDV3 (CDV3 homolog)
- ELK4 (ETS transcription factor ELK4)
- ARAP3 (ArfGAP with RhoGAP domain, ankyrin repeat and PH domain 3)
- HPRT1 (hypoxanthine phosphoribosyltransferase 1)
- ANXA7 (annexin A7)
- COBL (cordon-bleu WH2 repeat protein)
- ASIC3 (acid sensing ion channel subunit 3)
- C2 (complement C2)
- CALM1 (calmodulin 1)
- CLASP2 (cytoplasmic linker associated protein 2)
- BRCA2 (BRCA2 DNA repair associated)
- YJU2 (YJU2 splicing factor homolog)
- CST1 (cystatin SN)
- ABCF1 (ATP binding cassette subfamily F member 1)
- COPB2 (coat protein complex I subunit beta 2)
- FCMR (Fc mu receptor)
- CYP7B1 (cytochrome P450 family 7 subfamily B member 1)
- ANKRD55 (ankyrin repeat domain 55)
- ACO2 (aconitase 2)
- EML3 (EMAP like 3)
- EDNRB (endothelin receptor type B)
- CEACAM5 (CEA cell adhesion molecule 5)
- DDX5 (DEAD-box helicase 5)
- DHRS2 (dehydrogenase/reductase 2)
- CD84 (CD84 molecule)
- AMPD3 (adenosine monophosphate deaminase 3)
- COPS8 (COP9 signalosome subunit 8)
- LYRM1 (LYR motif containing 1)
- APOC4 (apolipoprotein C4)
- CD63 (CD63 molecule)
- DCTN1 (dynactin subunit 1)
- HFE (homeostatic iron regulator)
- EXOC3 (exocyst complex component 3)
- DNAJB4 (DnaJ heat shock protein family (Hsp40) member B4)
- OXCT1 (3-oxoacid CoA-transferase 1)
- DKC1 (dyskerin pseudouridine synthase 1)
- CPNE1 (copine 1)
- BECN1 (beclin 1)
- B3GALT1 (beta-1,3-galactosyltransferase 1)
- SMIM8 (small integral membrane protein 8)
- FOXK2 (forkhead box K2)
- ARHGAP32 (Rho GTPase activating protein 32)
- ERVMER34-1 (endogenous retrovirus group MER34 member 1, envelope)
- FTCD (formimidoyltransferase cyclodeaminase)
- HLA-B (major histocompatibility complex, class I, B)
- EED (embryonic ectoderm development)
- CENPC (centromere protein C)
- CORO1A (coronin 1A)
- CLCN7 (Cl-/H+ antiporter 7)
- ENGASE (endo-beta-N-acetylglucosaminidase)
- RFX5 (regulatory factor X5)
- HOXB6 (homeobox B6)
- DRD3 (dopamine receptor D3)
- IARS2 (isoleucyl-tRNA synthetase 2, mitochondrial)
- CNOT4 (CCR4-NOT transcription complex subunit 4)
- KLHL21 (kelch like family member 21)
- CTNNA1 (catenin alpha 1)
- BMP1 (bone morphogenetic protein 1)
- TASOR2 (transcription activation suppressor family member 2)
- EGFR (epidermal growth factor receptor)
- FILIP1L (filamin A interacting protein 1 like)
- HEG1 (heart development protein with EGF like domains 1)
- C8A (complement C8 alpha chain)
- ARL1 (ARF like GTPase 1)
- MNAT1 (MNAT1 component of CDK activating kinase)
- CTNND1 (catenin delta 1)
- SMNDC1 (survival motor neuron domain containing 1)
- GOLPH3L (golgi phosphoprotein 3 like)
- DAG1 (dystroglycan 1)
- CRB1 (crumbs cell polarity complex component 1)
- CHMP6 (charged multivesicular body protein 6)
- PSMD2 (proteasome 26S subunit ubiquitin receptor, non-ATPase 2)
- BMP7 (bone morphogenetic protein 7)
- ETV7 (ETS variant transcription factor 7)
- CALR (calreticulin)
- FGF2 (fibroblast growth factor 2)
- EXOC7 (exocyst complex component 7)
- FKBP4 (FKBP prolyl isomerase 4)
- PVRIG (PVR related immunoglobulin domain containing)
- ICAM1 (intercellular adhesion molecule 1)
- SCP2 (sterol carrier protein 2)
- CACNA1G (calcium voltage-gated channel subunit alpha1 G)
- TIMP2 (TIMP metallopeptidase inhibitor 2)
- HAND2 (heart and neural crest derivatives expressed 2)
- HECW1 (HECT, C2 and WW domain containing E3 ubiquitin protein ligase 1)
- PSMC6 (proteasome 26S subunit, ATPase 6)
- ESRRA (estrogen related receptor alpha)
- FGFR2 (fibroblast growth factor receptor 2)
- EDA (ectodysplasin A)
- DNAJC9 (DnaJ heat shock protein family (Hsp40) member C9)
- ICA1 (islet cell autoantigen 1)
- JADE2 (jade family PHD finger 2)
- CDC25B (cell division cycle 25B)
- MTERF3 (mitochondrial transcription termination factor 3)
- PPP1R13B (protein phosphatase 1 regulatory subunit 13B)
- ASGR2 (asialoglycoprotein receptor 2)
- IFRD2 (interferon related developmental regulator 2)
- PAK6 (p21 (RAC1) activated kinase 6)
- DPYD (dihydropyrimidine dehydrogenase)
- CHIC2 (cysteine rich hydrophobic domain 2)

Gene set: CPC014 VCAP 6H-BRD-K19220233-10.0
